Organism: Mus musculus
Source: Enrichr library RNAseq Automatic GEO Signatures Mouse
Set type: genes differentially expressed between conditions of a GEO RNA-seq study

Up-regulated or higher (250):
Rcn3, Spi1, Gng2, Efhd2, Krt19, Cdk1, Nceh1, Frmd4b, Irf5, Zfp268, Apbb1ip, Lgals3, Gm11427, Fcgr4, Gm10521, AIM1, Lyn, Cd44, Ap1s2, Rab15, Coro2a, Plaur, Gpr176, Kif11, Nrp2,
Col4a5, Kcnab2, Sh3bp2, Actr3, Tpcn2, Mki67, Birc5, Clec4d, Kif20a, Clspn, Sema4d, Pros1, Trem1, Ptprc, Gvin4, S1pr2, Hck, Dbf4, Tmem144, Npm1, Top2a, Evi2, Snx5, Mcm3, Fam111a,
Ssc5d, Kif4, Ggta1, Galnt7, Incenp, Pik3ap1, Hacd4, Lcp2, Dlgap5, Timp1, Lilrb4b, Il1rn, Ptprj, Marchf1, Fxyd5, Thbs1, Cd53, Retnlg, Cd200r1, Fblim1, Adam12, Skap2, Gata5, Nfatc2, Hmcn2,
Hsph1, Ccl9, Soat1, Ehd4, Lrrc25, Gm5150, Pgap1, Vcam1, Rasgef1b, Prc1, Fkbp11, Ccl6, Slc6a8, Apoo-ps, Emp3, Ncapg, Akr1c13, Chl1, C3ar1, Clec4e, Spag5, Cenpe, Vav1, Ubash3b, Septin11,
Tagln2, Acod1, Spint2, Cdca3, Degs2, Tlr13, Plcg2, Depdc1a, Naip6, Lpxn, Sdc3, Fcer1g, Melk, Hk3, Evi2b, Atp2a3, AI607873, C5ar1, Lgmn, Nrros, Lypd1, Tlr6, Reg3b, Sirpa, Fcna,
Vat1, Dpp7, Cmtm3, Ifi205, Ezr, Tlr1, Prr13, Krt18, Bltp3b, Rab31, Mis18bp1, Hbb-bs, Enpp1, Spp1, Lcn2, Tifab, Atp6ap2, Armcx4, Fos, Slit2, Ltc4s, Cndp2, RP24-176A1.3, Tgfb1, Basp1,
Tpd52, Ccna2, 9930111J21Rik2, Igkv19-93, B4galt5, Gm8935, Pif1, Mcm5, Sdf2l1, Kcnk13, Bub1b, Tmem106a, Nek2, Atp1a1, Gm14586, Gxylt2, Kntc1, Sdcbp, Slamf8, Nherf1, Wipf1, Man2a1, E2f1, Gas2l3, Cep55,
Ifi30, Ms4a14, Abr, Ttc7, Dok2, Casp4, Csf2rb2, Ccr3, Layn, Il33, Slc15a3, Msr1, Samsn1, Rab8b, Iqgap3, Cd38, Cytip, Clic1, Evi2a, F10, Vav3, St6galnac4, RP24-560O24.2, Ccbe1, Ect2,
Cxxc4, Emilin1, Cotl1, Mfsd12, Lilrb4a, Plek, Srgn, Gcnt1, Tpx2, Gpr39, Zfp992, Arhgap11a, Aprt, Cip2a, Kif15, Smc2, Abcg1, Kcnk6, Adamts15, Hmga1, Uhrf1, Cpt1a, Ccr5, Cln8, Racgap1,
Ces2g, Gdpd2, Ccl3, Diaph3, Septin9, Tlr7, Fgd6, Bin2, Cstb, Itgam, Slc39a10, Gm10600, B4galt6, Gla, Kctd12, Dnajb9, Cerk, AB124611, Stmn1, Pbk, Pik3r5, Naip2, Aurkb, Galnt6, Rps8-ps1

Down-regulated or lower (250):
Lrig1, Myoc, Epm2a, Ttc36, Pex11g, Borcs7, Kansl1l, Echdc2, Ptprm, Nudt7, RP23-218K15.5, Vsig10l, Pccb, Macrod1, Gm10156, Dnajc4, Ppp4r4, Slc25a19, Prrt4, Bcl7a, Hoxa10, Dpyd, C7, Pgam1-ps2, Gm15801,
Gpt2, Cyp2f2, Cyp11a1, Lman2l, Smurf1, Slc24a3, Map1lc3a, Tmem43, Heyl, Gm8783, Rorc, Chst12, Nrg4, Entpd6, Procr, Ppp1r12b, Prnd, Slc44a3, Kcnn3, Pacsin3, Lrrtm1, Trim68, Rims4, Kctd3, Il15ra,
Igfals, Myom3, Gstt3, Arhgef9, Ntrk3, Ppp1r10, Raver2, Gphn, Cdo1, Mpzl2, Rps4l, Tmem143, Tlcd1, Fam13a, Has3, Wnt2, Fam167a, Cdsn, Bpifb6, Cnst, Lrtm1, Pygb, Pcsk6, Pdp2, Chrd,
Zfp395, Fbxl4, Pex11a, Tppp3, Sox6, Ctdspl, Trip6, Rad9b, Fdft1, Krtdap, Prdm8, Pcolce2, Gfpt2, Tmprss6, Syde2, C1qtnf7, Coq10a, Lamb2, Maob, Pomt1, Ppp1r3b, Cmklr2, Mpst, Msrb3, Inca1,
Gpat4, Emp2, C1rl, Adora1, Sik2, Hpd, Cdh23, Entpd5, BC035947, Inhbb, Mlxipl, Ptch2, Nos2, Kcnk3, Endou, Trabd2b, Cd55, Mapt, Cdc42ep1, Tmem201, Exoc3l2, Tmem179, Tef, Ephb6, Angptl8,
Gcat, Dgcr6, Bmp7, Chn1, Cacnb4, Zfp185, Ttc8, Uck1, Mtss2, Pon1, 2810459M11Rik, Smim1, Dnajb2, Rgma, A530016L24Rik, Thra, Ppp1r3c, Vegfa, Hlf, Dhrs7, Atf5, Lrrc24, Tmem63a, Nat8f7, Il17re,
Proca1, Nr1d1, Haus7, Wscd2, Rpl9-ps6, Shroom4, Lrrc4, Axin2, Ackr2, Inafm1, Cisd1, Sec31b, Satb1, Txnl4b, Mr1, Immp2l, Chd7, Txnrd2, Tlcd4, Bhlhe41, Hoxc10, Stc2, Acsm3, Rgcc, Lypd5,
Hoxa7, Pnpla3, Snhg11, Mknk2, Spaca6, Per1, Fnta, Selenbp1, Repin1, Wnt10b, Cc2d2a, Ddo, Acp6, Rffl, Tubb4a, Snx21, Bcl6b, Kctd15, Mturn, Ptms, Gm38158, Agpat2, Btbd8, Dennd2d, Fgf2,
A930018M24Rik, Dgkd, Coq8a, Iqsec1, Fgf11, Igfbp6, Tcim, Tnk2, Adgrg2, Coq9, Ca8, Col4a3, Bhlhe40, Amy1, Irx5, BC067074, Cldn22, Ebf2, Usp49, Efhd1, Fn3k, Gm12481, Ntrk2, Tmem94, Phldb1,
Lrrc61, Slc2a13, Pm20d2, Cuedc1, Sybu, Esm1, Klf2, Rasd1, Dmwd, Ntn1, Dact1, Blcap, Dbp, Thbd, H1f10, Palm, Dact2, Cry2, Papln, Gm13453, Pex39, Tmem100, Col4a4, Eml5, Nphp1

Gene list: Inguinal Iwat Thca T007 GSE129573 3
Study: GSE129573
